Circrna Competing Iga Nephropathy GSE154046 1
Homo sapiens, Enrichr library RNAseq Automatic GEO Signatures Human

Study: GSE154046
Set type: genes differentially expressed between conditions of a GEO RNA-seq study

Up-regulated or higher (250):
ADAM9, AFDN, AIF1, AP2M1, ARGLU1, ARHGAP21, ARHGDIB, ARL6IP5, ARPC3, ARRDC3, ASGR2, ATF4, ATP5F1E, ATP6V1G1, ATRAID, B2M, BMF, BNIP3L, BTF3, CALM2, CAPNS1, CAT, CAVIN2, CCNI, CD19,
CD200, CD63, CD68, CD79A, CD79B, CDCA7L, CDK2AP1, CDKN1B, CH507-42P11.8, CLIC4, COMMD6, CREG1, CRTAP, CSDE1, CTD-2370N5.3, CTSS, CWC15, CYC1, DAZAP2, DNAJC4, DRAP1, DTX4, DUSP3, EEF1A1, EEF1B2,
EEF2, EIF3E, EIF3G, EIF3H, EIF3L, EIF4B, EIF4EBP1, EIF4G2, EIF4H, EVI2A, F13A1, FAM20C, FTH1, GABARAP, GET3, GHITM, GLIPR1, GLUL, GNAS, GNB1, GNG11, GNG5, GPX4, H1-2, H1-3,
H2AC20, H2BC5, H3-3B, HADHA, HCK, HDGF, HLA-DMA, HLA-DMB, HLA-DPA1, HLA-DRA, HLA-DRB5, HMGB1, HMGB2, HNRNPA1, HSD17B11, IFI30, IFNGR2, IFT57, IGHD, IGHV3-7, IGKV3-20, IGLC2, IGLV3-19, IK, ILK,
IRF2BP2, ISCU, ITM2B, KCNH8, LAMP2, LAPTM4A, LAPTM5, LGALS3, LILRA2, LMO2, LST1, LY96, MAP3K7CL, MDGA1, MEF2C, MEIS2, MFSD1, MMD, MNDA, MPP1, MRFAP1, MS4A1, MS4A6A, MT-CYB, MT-ND1,
MT-ND2, MT-ND4L, MTPN, NACA, NAP1L1, NCOA4, NCSTN, NELFE, NID1, NME2, NOP53, NPC2, NPTN, NRIP1, NSA2, ODC1, P2RY10, PABPC1, PCBP1, PCBP2, PCSK6, PDK4, PFDN5, PGD, PGRMC1,
PKHD1L1, PLXDC2, PLXND1, PNRC2, POLE3, PPBP, PPIA, PPIB, PPT1, PRELID1, PRKAR2B, PRNP, PSMB4, PSMD8, PTMA, PTP4A2, PYURF, RAB31, RAB3D, RAB5C, RAB8A, RBP7, RGS10, RHOA, RP1-34B20.21,
RP11-641D5.1, RPL12, RPL14, RPL15, RPL17, RPL19, RPL21, RPL22, RPL23, RPL23AP42, RPL24, RPL26, RPL30, RPL31, RPL32, RPL34, RPL35, RPL35A, RPL36AL, RPL37, RPL38, RPL4, RPL5, RPL6, RPL7,
RPL7A, RPL8, RPLP1, RPN1, RPS11, RPS13, RPS17, RPS23, RPS24, RPS25, RPS27A, RPS6, RPS8, RPSA, RSL1D1, S100A10, S100A6, SAP18, SCPEP1, SH3BGRL, SH3BGRL2, SIRPA, SLC40A1, SNRPB2, SNX3,
SP1, SUMO2, TAF7, TGFBI, THOC7, TIMP2, TLR5, TLR8, TMEM50A, TMSB10, TMT1A, TOB1, TP53INP1, TPT1, TYROBP, UBB, UBC, UBE2L3, UBE2Q1, UFC1, VAMP8, VEZF1, VIM, VTI1B, YBX1

Down-regulated or lower (250):
PTPN14, ASTN2, ARHGEF26, RP11-307A17.2, TBC1D8B, ATXN3, C12orf60, PRDM7, FRMD4A, DDX50P1, ATP8B1, ANGPT2, CLDN20, RFTN2, GPR137C, SCART1, RP11-677N16.1, SLC13A4, HSD17B2, PTPN3, ADAM32, FILIP1L, EFHC1, FBXO15, RP11-619A10.1,
IYD, CYP4V2, EIF5AL1, KIF6, AACS, FAM228B, INTU, ZNF471, FNDC9, RAB11FIP1P1, MCF2L2, FRK, CYP4F35P, DELEC1, ASB4, FBXL2, EFCAB6, LRRK1, RDH16, MUC20, CCDC144A, VGLL3, FBXO40, RPAP2, ERVW-1,
ANK3, LIPG, KLRG1, TFPI, GSTO2, KIAA1328, KIN, ZC3H11D, RPL7P52, EML1, TPD52L1, ELN, TAS2R64P, WTIP, CARINH, RP11-536C10.3, MTRFR, PTGR2, TMEM236, SHC4, NEGR1, TVP23C, TAS2R4, TMC2, RP11-1264N5.1,
F2RL3, CEP43, DLEU1, ATP10B, CCDC122, RP11-102M11.1, TECRL, TMED3, RP11-124L9.1, SPTLC3, CFAP69, RP11-455G16.1, IBA57, RP13-93L13.1, RAD51B, ENOSF1, RP11-646I6.3, TOGARAM2, ZNF66, AP002962.1, POU5F2, TRGV9, NXNL2, DOK6, MYORG,
ADGB, CMC2, PZP, SMYD3, ASAP3, PGBD2, TRDV2, SOD2, PHACTR3, RP11-495P10.10, AL353898.1, TIGD1, CTD-2017C7.3, RP11-182I10.2, ADAMTSL3, CDON, TEX35, FAM153A, ATP6AP1L, ASCC1, TAS2R30, YWHAQP5, TSPAN10, PROX2, UNC80,
CSTPP1, CHP2, SPATA6L, ZNF674, COA1, CYCSP38, PFN1P2, AC079753.4, ADH4, SCG3, RP11-10O17.1, IGFL4, FSIP2, SMG1P7, CMSS1, NPIPB4, PAM16, ACSM2A, TMEM14EP, SLC35E3, HINFP, CSPG4P12, XKR6, NOPCHAP1, PRSS1,
CCDC90B, RP11-124L9.2, CCDC148, SRD5A1, A2M, AL023806.1, CDHR3, ALOX12P2, CFAP251, RIMS2, CAP2P1, RP11-1023L17.2, MPP4, DCN, MYLK3, GOLGA5P1, NUBPL, MIPOL1, PCDHA4, RP11-188C12.2, SPATA31G1, NANOG, RLIMP1, MAB21L2, MORC4,
C4orf36, HACD3, ASPA, MEGF11, TTC7B, FOSB, MTFR1, CCDC80, WDPCP, FNTA, CTD-2554C21.2, SMG1P1, ZNF670-ZNF695, REXO1L1P, KRT17P8, NEDD4, HTN1, SLC14A2, SYT15, GADL1, HELB, CACNA1A, GTF2IRD2, HNRNPA1P54, TMEM45A,
BMS1P2, MAK, RP5-1063M23.3, MC1R, ORC6, POM121L7P, TLDC2, ATP5MC2P3, PRDM5, GALR1, SHOC1, VDAC2P2, TMEM182, SLC22A25, IGHVII-30-43, KYNU, STK33, FAM153B, BMS1P1, PPIAL4G, FGF13, XRCC2, RAB3B, SLC1A6, CYP3A5,
SNX18P3, SCD5, AC008072.1, RP11-386I23.1, INO80C, RGR, HHLA1, CA5A, CFAP92, NPIPB5, ABCC9, CCDC125, CC2D2A, GOLGA2P5, AP3B2, TNC, TRIM66, RP11-157K17.5, AC009060.1, MPV17L, CFAP54, FAM241A, MUC6, SLC27A5, INSYN2B
